CRCGN015_HEPG2_48H:G13
Homo sapiens, Harmonizome dataset Carcinogenome Chemical Perturbation Carcinogenicity Signatures

tanespimycin 10.0 um perturbation at 48 h in HEPG2 (Carcinogenome)

Set type: small molecule perturbation
Association: gene-small molecule perturbation associations by differential expression of gene following small molecule perturbation
Measurement: gene expression by L1000 assay

Increased expression (1000):
BZW2, INSL5, AQP8, NR5A1, UBE2L6, SLC9A3, STIMATE, CD22, PLCH2, ASIC4, SLC2A4, CRYBA2, CLDN8, LDAF1, CELA2B, ZNG1A, STEEP1, CRYGB, REM1, ARPIN-AP3S2, OPRD1, EFNA2, HTR6, H2BC21, AMPD1,
SRI, APOL5, PNMA3, CASS4, PITX3, MTMR10, KCNE1, PIK3CA, FSCN2, OR7A10, CLDN14, LILRB5, GCNT4, NYX, JPH3, PHF13, PPIL6, BMP10, FAM90A1, FFAR3, NPY4R2, OR3A2, KLK5, SIGLEC1, PRDM9,
KLK15, NEUROG3, TEF, GIPR, EXOC6B, BEST2, GUCA2B, OPN1MW3, AANAT, MMP23B, DRD1, NPHP1, CYP2A13, NCR3, SDK2, LBX1, GPR85, IMPG1, XCR1, PRSS16, PFKM, ATP8B3, AMHR2, OR3A3, MROH9,
TMEM40, GPRIN2, CCT8L2, CRYBB1, PLEKHH3, B3GALT5, NTRK1, GPR132, H2BC11, WNT6, TRIM49B, RAB3A, SEMA7A, PRKN, MLNR, CNGA1, PRMT8, FAABTP, DUSP21, PRKCG, ASIC2, IL12A, NKX2-5, FOXB1, GHRH,
PRDM8, DENND2A, TAS2R13, MLLT1, DNAI4, SHANK1, ETV2, PCDHGA11, GRIK3, GHSR, GPR162, OR11A1, NRDE2, PAQR5, FABP2, SAMSN1, TERT, ADGRF1, HAND2, UGT2A1, RAVER2, GFRA4, CFAP43, GPR25, CAMK1D,
IQSEC2, MSH4, RAB43, OR2J3, TP73, DOC2A, MGAM2, H2BC3, PTGDR, NHERF2, CRX, NDUFAF5, FRMPD4, FOXD2, GPR63, MYH4, CAB39L, POU1F1, H2BC17, KCNJ5, PAPOLB, GFM1, CLIC2, ST7L, SIGLEC8,
RXFP3, HSPA2, PLA2G2F, IFNW1, GLRA1, SLC15A3, CCDC121, BARX1, LGALS13, NPBWR2, KISS1, HSFX2, BRSK2, H4C7, CCDC144A, ELL, B3GALT1, CHD6, CABP1, CHRNB4, ATP1B4, F2RL2, KCNH1, RAB40A, TRIM39-RPP21,
GPR68, OR1G1, CDC50B, FGD2, AIPL1, HESX1, GJA3, TRPC6, RNF122, FOXD3, CINP, FAAP20, ASIC3, KLRC4, GABRQ, SPRYD7, ASCL2, CCDC71, MMP27, CABP2, CCDC33, SIGLEC5, POU3F4, TPSD1, TMEM223,
KRTAP2-3, NPVF, PRKCE, CAPN1, RAD21L1, RPS6KA6, NMBR, KNL1, B3GALT4, SARM1, GNAT1, AGTR2, TAAR5, TEX12, EXO5, GSC2, ELOA2, NXF3, PRSS23, ATOH1, DUSP28, RFPL1, SPICE1, CDH9, OTUD7B,
GNGT1, TRIM11, HSD3B2, TBX4, GJA5, TSPAN2, SLC5A4, NR5A2, TRPM2, HCRTR1, CYSLTR1, CRYBA4, INHA, ZBTB7C, STYK1, TREX2, TMEM8B, ABHD8, KIR2DS2, SEPTIN5, CHRM2, SSTR3, MC3R, MILR1, PCDHB8,
SLC18A1, ARMCX4, ADAM30, PTPN7, INPP4B, LOC100652777, PITPNM3, PCDHGA10, CACNG2, ZNF80, FGF22, PYHIN1, VHL, CSN1S1, PNLIPRP2, S1PR5, ZNF613, ADRA1B, ACOXL, KRTAP9-9, WRNIP1, PRAMEF13, AK5, PGM5, OR2W1,
TRPV5, LOC124903372, IL22, KRT83, MS4A2, KCNS3, CAPN9, TAB1, VAV1, ZDHHC13, LRRK1, RAD51B, MUC1, CMKLR1, NOX3, THSD4, MSI1, CALCR, GP6, TIGD6, HOXB8, AGAP2, GUCY2F, TSKS, SEC14L5,
NTN3, PRRG2, FUT1, IHH, TBCEL, IQSEC3, DGKB, POMC, KIR3DL1, DNAH6, NFKBIL1, FGF5, TUT1, HES2, CA7, RBP3, ADCYAP1R1, USH2A, SPATA6L, SLC7A4, C5AR2, ZNF214, RFX3, BBS9, EFNB3,
GLRA3, GNGT2, IFNA8, LRRN2, TCEA2, ALOXE3, ICAM5, NCR1, EPX, HMX1, HIC1, USP29, SCRT1, CDH20, IL26, GJB5, CALML3, BRDT, GPR37L1, FOXC2, LFNG, ANKS1B, ZNF157, RNF17, PDE6A,
A4GNT, MAGEC3, ETV3, HCN4, OPN1SW, ETV7, AVPR2, IL12RB1, EMX1, GUCA1B, MOGAT3, ZNF254, TUBAL3, IL2, IFNG, INSRR, HHLA2, RAG2, IL3, STAP1, TNF, CACNA1C, OR12D3, MOSPD3, APBB1,
MS4A12, GCG, BCO1, OR3A1, DLGAP2, TTC22, OR2F2, GCM2, FN3K, FAM135A, SLC22A13, OR1D4, IFNA5, KIF24, FSHR, MAPK11, ZNF780B, CMA1, CNKSR2, IL12B, SPO11, RAPGEF4, VENTX, HUNK, PAX4,
TAS2R1, TUBA4B, PURG, TULP1, PTGS2, ADAMDEC1, P2RX2, OVOL3, GNRHR, TPPP, MPIG6B, TAS2R7, GOLGA6B, FEZF2, KCNQ3, TUSC3, APOBR, H1-5, NPAS1, VPS50, GLP2R, MC2R, SEC14L4, FLRT1, VPS35L,
KIAA1614, RYR2, AGBL3, APOBEC3G, AMH, GRM7, ONECUT1, CDKL5, RHBDL1, SLC9A2, SCRN3, CYP11B1, PDE12, ADRB1, ST8SIA5, RBM15B, PGK2, ADAMTS8, PIK3R5, POU6F2, LINC02854, RTL8A, SOX14, SLIT3, OR1A2,
RSPH14, ULBP1, IL1B, FAM13C, PVRIG, TAS2R9, PRR15L, IFNA1, GPR173, TMEM121, FSD1, EMC10, ZNF674, MCF2L2, CLEC10A, MYO3A, NDOR1, FRMD1, PLSCR2, ATRNL1, IL23A, DNAAF8, SCPEP1, GDAP1L1, TAS2R3,
CSDC2, FOLR3, KIR2DS4, IRF6, PRH1-TAS2R14, TCAP, TNFSF9, PPARD, DNAI2, PTPRN, GRM5, RPA4, PTGDR2, SLITRK2, TRHDE, GHRHR, CDADC1, RAB27B, PRSS50, KRTAP5-3, PDE6B, NECTIN1, KCNA1, GAL3ST4, GPR32,
IL7, DNAI1, PDE6C, NEB, IL9, TDRKH, CCRL2, CLXN, CAPN11, EPN3, APOD, DRD5, SPI1, GP5, ARHGAP22, IL15RA, TMEM156, UPK1A, CDC42EP2, CEBPD, OR10J1, OR1E1, NOVA2, STARD8, CLEC5A,
FKBP6, MORC1, AIFM2, DRD3, CHRNA4, PRKG1, DAPP1, NPAP1, NDST1, CYP11B2, MAPK4, COQ8B, GATA1, MYH15, UCP1, DIAPH3, SLC25A30, YIF1B, EVX1, EFHC2, P2RX6, CNGB1, UNC13A, SACK1E, INS,
PARP11, OTOR, AIRE, CEMP1, PCDH11X, BMP3, GRK1, IL1RAPL1, ATXN3L, LOC124906280, MCHR1, HCRT, HDHD5, CCKAR, MAP2K5, KCNH6, CABP5, H3-4, ATP11B, PPARGC1B, PHEX, WNT2B, OR7A17, GSTP1, PRDM12,
DOT1L, DNAJC17, CAPN5, OLAH, TNFRSF13B, TCEANC2, KRT12, GJA9, CRYM, TFAP2B, OR2H2, CACNA1B, CCL8, HPCAL4, FSHB, TMEM143, OR2J2, SCN11A, GH2, PBOV1, ANP32D, MMP2, OR7C1, MYF5, DTX2,
S100A14, CD200R1, SRCAP, CFAP68, AKAP6, EHF, ACR, FASLG, S1PR2, CD160, ATP2B3, CHRM5, PYY, TRPC4, KRT32, SSX1, PRTN3, GHR, HOXA2, CALY, AP4E1, SMIM40, PKDREJ, GPR75, KHDC1L,
ARL4D, EPB41L4A, GUCA2A, GRIK4, KERA, MROH7, GMPR, TRPC5, CDSN, JHY, DAGLA, NFATC4, TIMM50, NIPAL3, KCNQ4, RTP4, IFT27, PIGR, TEX11, CAMKV, KCNC4, ZNF225, CDY1, ADGB, COL19A1,
TLR1, CIBAR1, IFI27, MTRF1L, ACTN3, CD300C, BRS3, SCN10A, HRH4, BAIAP3, LINC02210-CRHR1, PSPN, PRKAR2B, FAM110D, TACR2, LDHB, RFX1, THRB, H2BC14, AVPR1A, ADAM29, ADAP2, LGALS12, RXRG, HPGDS,
CSHL1, MAGEB3, WDR7, HDAC9, PLCH1, BNC1, NEURL1, CCDC28A, C1QA, ADRA1A, TNFRSF17, LGALS9C, CDKL1, RARG, PLA2R1, OMP, GPRIN1, SLC18A3, HSPB3, H2BC12, FETUB, IL17F, ZNF234, IL25, FOXL2,
H1-3, ANKRD2, MAPRE3, PTPRS, TIMM22, NEUROG2, SYT5, MTNR1A, PPP1R3A, SORCS3, PPIAL4H, TRDN, ADGRB1, GTPBP10, GLI2, KRT35, SPTBN2, MEF2D, ZXDB, TNIP3, KRT36, OXT, DOC2B, OR10H2, SLC30A4,
GUCY2D, ADCY10, GPR18, CCL7, SLAMF7, OR10H3, DOP1B, RPL39L, TASL, CDKN2B, EXD3, SOX18, LMF1, UGT1A8, SCN4A, MYH2, INSL6, BDKRB1, GABRG3, PPEF2, ANKRD40CL, CEACAM8, TAS2R8, PTTG2, CD8A,
MAPK8IP1, SSBP2, MTMR7, AMELX, HSF4, LRFN3, SNTG2, HOXC5, DNAH9, PAX7, CIB2, FBXO24, PCDHA10, TREM2, OR7E24, RASAL1, SCN2B, NPFFR1, CYB5R5, IL36R, PCDHA6, PDCD1, FPR3, ZNF221, IL37,
COX6A2, COLEC10, TIMP2, ADH1C, BRME1, TRIM49D2, NEU2, ZNF81, CD9, SYNPO2L, PPP1R13B, NME8, CLCA4, SLC25A23, VSX1, PDE6H, PHF24, PLEKHG3, CWH43, CDX2, ZKSCAN4, CTAGE1, SLC8A2, DEFA4, B3GALT2,
SIGLEC6, FAM131B, ADAM2, NLRP3, ZNF407, SHH, ZNF585B, DRC11, FGF12, TLL2, MAP2K7, CD177, ADAM18, MAGIX, BSN, ADAMTSL4, GALNT8, DPP6, TAF7L, CYP2F1, GRIN2B, CNPY4, DPF1, DSG3, CD81,
GNAO1, MBTD1, CPLX3, NMUR1, MYH1, MGAT4C, TRIM3, PEX7, PLA2G1B, OR2B2, FAT2, MAGEL2, MYO15A, PRKAG2, ZNF749, OBP2B, KRT6A, CORT, CLDN11, TACR3, ASCL3, MEAK7, CAV1, SSTR1, ACSM1,
ATG16L1, PCDHGA1, APOL3, CCDC81, GSTA3, PSORS1C1, PIWIL1, DNAH3, ZNF215, EPS8L1, STON1-GTF2A1L, ACVRL1, TAC4, PTP4A3, UCP3, SERPINB10, GABRB2, CHST4, H2BC15, VSIG4, RLN2, FOXN1, ADAMTS20, HOXD12, INA,
HDGFL3, A4GALT, CLUL1, VEZT, SOX1, LAMB4, TCP10L, IL10, ELAVL4, TNNT3, TLL1, PCDHA3, HTR3B, SLC17A4, HRH3, EEF1AKMT4-ECE2, LRTM1, RGS11, HPSE2, TBX1, TLX2, PACS1, UBQLN3, SPMAP2, CARD14,
CEACAM7, SPACA1, CRHR2, TNNT1, KCNA10, ZNF287, CRYGA, TEP1, ZNF362, GPRC5D, KIAA0319, CLDN7, ANKRD37, DRD2, GALR2, RIMS3, TAAR2, KCNJ1, ARHGDIG, NXPH4, DNASE1L2, ADRA2B, ZBTB3, TULP2, CHIA,
MC5R, DIPK2B, BEGAIN, ARL4C, TLR3, ZNF219, KCNJ4, PKD2L2, TBX5, CMKLR2, HAPLN2, ZBED2, SORBS1, HTR4, PAX1, PGAP4, EFNB1, LCOR, IFT54, FLNC, MYL2, CBARP, CD101, GPR176, OAZ2,
IL15, SLC49A3, C1QB, SPATA1, SH3TC2, HSPB1, KCTD13, MMP28, MTUS2, EDN3, PCDHGB5, IAPP, ATP2A1, TUBA8, ZNF154, ST8SIA2, IFNA2, EHD2, RASGRF1, CCDC134, NTN1, TANC2, TRPM6, SYT13, KLRG1,
RNF8, ZFP36, RNASE12, BACE2, ZBP1, SLC5A2, FCAR, IQCC, ALX3, LRIT1, CEP41, GPR6, TSSK1B, GNAT3, H1-1, VRTN, CACNA1E, MRLN, ANKRD34C, HROB, KCNB2, TOP6BL, IMPG2, GK2, KIAA0408

Decreased expression (1000):
RPS4Y1, RHOB, S100P, KDM3A, APOH, SKIC2, KHDC4, APOA2, SLC5A6, ANXA5, AHSG, HMGA2, CNDP2, ETFB, WASHC4, HEATR1, PLIN2, ABCB6, HPD, APOB, SLC17A9, SEC23A, ALDH1A1, ITIH2, PECR,
IPO4, IBTK, CASP7, ANKRD17, AGMAT, ABCC2, EML4, TXLNA, TBP, THAP11, DONSON, ABCE1, LCMT2, CEBPA, DDX5, OXA1L, PIPOX, CLTC, MCM3, DHRS2, MCUR1, ACY1, ZDHHC6, WDR43, NCOA4,
APOA1, TCERG1, CHMP4B, RPS6KC1, AMBP, RBP4, VMP1, SCAND1, PTPRG, HERPUD1, GPC3, C5, CLOCK, KIF14, ACSS3, MTPAP, CLK4, PREB, SMG8, GDF15, RPN2, SERPINC1, CMPK1, APOC3, PUM2,
TPX2, PPP2R3C, NIPSNAP1, SERPIND1, SOAT2, CEBPZ, BIRC2, ERLIN1, A1CF, ASCC3, DUSP3, ARGLU1, ATMIN, PARP4, SSR1, CORO1C, LYZ, MAP4K4, SULT1A2, PRPF4, YTHDC1, DNAJC10, PYCR1, TARBP1, SACS,
SCML1, SEC31A, TFB1M, FASTKD5, RPS6KA3, CCNA2, SLC7A6, LPGAT1, LOC128031832, ZMYND11, TM9SF3, ATAD2, APOM, NNT, CDK4, MTTP, ATG9A, ESF1, EAPP, PDF, ASGR1, PTCD3, SS18L1, CD99, IL17RB,
RPP38, ZC3H7A, PDE3B, AKIRIN1, NLRP4, IGF2, CAPN7, MGST2, PROS1, LBR, NOLC1, ASGR2, CFI, ACOD1, OSBPL11, YME1L1, OGFOD1, ZNF189, UGGT1, CRY1, MARCHF7, SCML2, RANBP6, RSAD1, PCK2,
POLR2B, TIMM9, FOXRED2, LCAT, PHC2, SSUH2, ATAD2B, CRTAP, INSIG2, ASAP1, DDX56, NME4, CEP43, CHPT1, SLC25A13, NAA35, PSMG1, NUP62, COASY, F5, RBBP6, AIMP1, FKBP3, TIA1, MMD,
SLC16A6, DHX29, DENND5A, CLPX, WAPL, TRAM2, PEBP1, LYSET, MAN1A1, CRYZ, LARP4, APLP2, TNFRSF10B, ENOPH1, GCSH, DDX19A, COL9A3, MTR, DCPH1, GCFC2, RIOK2, FTL, HNRNPK, ITFG1, CNNM3,
HLF, FBF1, SMIM10L1, MGA, ASPSCR1, HADHA, GMDS, SLC35H1, G3BP2, CEMIP2, TESC, EIF4E, BTAF1, UQCC1, TMX1, USP8, SEC16A, IARS2, SPAST, ZBTB11, SHCBP1, XPO1, UPF2, MCM10, PPM1D,
FKBP10, NHERF1, NACC2, LAMB1, CRLF1, SLC30A1, CEP85, UQCR10, APEH, PROM1, HACD2, MAK16, ALG8, GOLGA8A, NPC1L1, TRIP12, ORM1, AIMP2, STUB1, ACOT2, EHBP1, SREK1, NPIPB5, SRP54, UBE2G2,
SPOP, LOC112694756, ORM2, BMP4, MTO1, WDR6, ABAT, ANKRD40, SPDL1, CNRIP1, UFM1, FEN1, VPS54, EZH2, SNAPC1, HSPA5, SRSF2, UGGT2, DKK1, UBP1, RPS27L, MRPL33, RDH11, MIS12, CRTC3,
ITCH, SEC24A, PM20D1, GAA, STAMBP, DHFR, ASDURF, DSN1, CDCA4, IVD, IGF2BP2, RELN, TRIM27, TRIB1, XPOT, SLC19A2, GLRX, DDX46, ANP32B, F7, TIGAR, ASXL1, SEC23IP, PCBP1, INPP5A,
TUG1, CPB2, TOE1, RPS6KB1, CDK6, YAP1, HACD1, POLR1G, PALB2, TMEM185B, TXNDC9, JADE1, CCNG1, TACC3, IGFBP1, DHTKD1, USO1, MCCC2, GRSF1, CDCA3, AKR7A2, MSMO1, NPR2, SDAD1, LANCL1,
PPM1H, ANKRD10, HACD3, FRS2, GTF2E1, TTC28, CGGBP1, MAP4K3, PCYT2, IDE, PFAS, RNF220, STAM, ASF1A, CISD1, GFUS, SPHK1, SAA4, IARS1, HSP90B1, DDB2, UTP20, ORC6, PPIG, IMMT,
CD320, NUP93, NUP210, LUC7L3, RETSAT, ZNF200, EXO1, AGTPBP1, ISCU, TUBG1, PHOSPHO2-KLHL23, ARL6IP1, ANAPC1, ELOVL2, BZW1, ZNF266, SERINC1, FAM169A, PCMTD2, AZIN2, CSTF1, VPS35, GLT8D1, CHKA, RALGAPB,
GGH, ENTR1, PNN, ATP5F1E, EIF5B, SON, FMR1, REV3L, PISD, CSE1L, CBFB, AXIN1, DHCR7, DCXR, MRPL42, UNKL, PDZK1, CIDEB, HNRNPR, SIAH2, UBIAD1, AGO2, FNDC3A, TMBIM6, PIK3R4,
MXRA8, CYP1A1, POLR2D, PMPCA, STK25, TIMM13, PHF10, PDCD11, PPP1R8, ARFGEF2, SLC30A9, MPHOSPH10, PEX13, TOP2A, ZWILCH, TBX3, CYP27A1, SORL1, NDUFB1, HNRNPDL, NUBPL, NDUFS5, HOMER1, ZNF281, GAS2,
SPATA20, JMJD1C, CYBA, DDTL, ITPRID2, SCAF8, FLVCR2, GALNT2, POLR3F, COPB1, CANX, CCDC6, ZNF443, UTP3, TKFC, TUBD1, EIF4B, SLC37A4, SLC16A4, GCN1, TOR1AIP1, SPG11, SEC61B, SUMF2, SORD,
SMC6, MDN1, LGR4, TENT5A, CD302, TTC3, MRPS2, CDR2, SPCS1, COQ2, PNPO, CTPS1, EIF3J, ALDH18A1, PPIP5K2, AP1AR, IL6ST, SNX24, QPRT, USP6, BCLAF1, PABPC3, ABCG5, SRRM1, GPHN,
RPL36AL, SLC7A11, CKLF-CMTM1, TF, PGM3, ATP5MC3, CENPN, GPD1, MATN3, ADGRG6, PCBD1, ZFYVE16, GGNBP2, DNAJC9, EIF3A, RBM39, RBM25, THUMPD1, FLNA, PAXBP1, PPM1G, DENND10, MCM5, CEP170, TMEM184C,
HNRNPD, DMAC2L, CNN2, COCH, MRPL19, SIRAL2, FGA, SF3B1, SMAD2, EPM2AIP1, COQ9, TXNDC5, STX16, ID2, BCAS3, GPX4, DCBLD2, TMEM43, ACOX2, FOXN3, TATDN2, NAGPA, DHRS11, AAR2, ADGRA3,
MBNL3, ECHDC1, ZMAT3, SLC20A1, CASP8AP2, C4BPB, PLOD1, RFK, LIN7C, SERPINA7, MAPK1IP1L, GEMIN2, CNPY2, LYRM1, ALAD, RBM28, KDM5D, ALDH4A1, TBCCD1, ASXL2, HAT1, KIF18A, ZMPSTE24, CLINT1, GOLT1A,
VIL1, CNOT1, SMARCA1, DECR2, SP3, SMYD2, NUP54, SERBP1, EPRS1, RLIM, PNPLA3, SRSF6, CIAPIN1, ROCK2, TOR1AIP2, GIGYF2, MTIF2, COX15, MAN2A1, P3H1, YTHDF1, NEMF, UBA2, P4HB, SEC61A1,
SCFD1, TMEM267, POLR3E, TFF1, RPS27A, SUPT16H, RMI1, TMED7, OSBPL9, AFTPH, MAT2A, MED17, GNL3, AGAP4, ARMC1, SLC41A3, AKAP11, THOC2, WSB2, FDFT1, ERI2, MAPK6, RANBP2, ANP32E, DAD1,
EIF5, CTR9, NOAZFP, TRIM26, PLK1, ATP7B, TARS1, TOMM70, YTHDF3, KIF23, PPID, APPL2, CARD8, KDM5A, EXOC5, TAF11, GCA, LRBA, XRCC5, UBE4A, NEK4, SUZ12, CAPRIN1, PLEKHB1, CHUK,
MUL1, ELOVL6, OXSM, CHD1, GOLPH3, MARF1, SRRD, MRPL3, PMS1, WDCP, AHCTF1, ESD, IST1, SDR39U1, RPS26, RWDD2A, INTS13, HLA-A, GOLGA1, MTG1, EFR3A, SLF2, SNX5, TDP1, RBM12,
LOC122526780, PRP4K, RPS15A, CPSF6, TEX10, HNRNPA2B1, QDPR, GALE, SETD5, UQCRC2, FRYL, RBM14-RBM4, TMA7, PGAP6, ODAM, TASOR2, TAF7, KHNYN, SHTN1, CDC27, UGT2B28, SETD6, NME2, FGG, SPTAN1,
P3H4, CDC6, TBC1D1, CERK, PABPN1, SLC39A6, ZBTB24, ABCA5, TMEM38B, IDI1, EMC8, POLA1, APOE, MSX1, PSME2, CDH2, AK4, NCAPH, BRD7, TRIM9, CCDC93, QARS1, SEPTIN2, BST2, SNF8,
AKAP10, RNF38, SEH1L, PHB2, FKTN, PTPN11, RIOX2, SLC47A1, DNMT3B, PSMB1, DDX18, SLC25A2, BLTP3B, AKT1, RAB33B, POMK, E2F6, BHMT2, ZNF7, PSIP1, NRBF2, FNBP4, ZNF302, CNOT9, OTUD3,
NTM, CAND1, CCNL2, SLC25A3, CCND1, IFRD2, ATF6, KIN, LIPC, WDR12, AGL, ZHX2, KIF5B, PLIN3, DMXL1, GTF2H5, ACSL1, FER, MDC1, RHOT2, XYLT2, PTP4A2, HAUS4, ZNF761, SLC35D2,
TMEM33, UBC, SH3D19, NIP7, TRIAP1, CTSA, SRSF10, NMD3, NOL8, DCP2, URM1, CAPZB, U2SURP, MTDH, PIP4K2A, HS2ST1, LIME1, MEMO1, EIF4ENIF1, MPC1, UFL1, TGIF2, CSF3R, SLC38A2, FXN,
HNRNPM, GPATCH8, PPARGC1A, HJURP, SLC2A8, RMDN1, SERPINA3, SETX, RBBP4, PYGL, RBM15, USP1, APPBP2, HSD17B7, HSPD1, TOPBP1, TROAP, MPHOSPH9, PAQR6, ABCF3, ACTG1, NEDD4, ECHS1, TMEM214, OGDHL,
VPS26A, GLG1, KDSR, PPP6C, MSRB1, ATP6V1G1, LOC124907837, JTB, WAC, UXS1, ARID4A, RCOR3, NFKBIA, DUSP9, PRPF39, PAQR3, GLIPR1, HEATR3, XPC, IKZF5, TLE1, DPY19L4, GCHFR, CLCN5, RSRP1,
RBM5, KMT5B, RAB5IF, DEK, CTNNAL1, UROS, KCTD3, LIPT1, MTHFD1, SRPRB, ATP5PD, TIMM23, LRPPRC, CPNE1, POLDIP2, NOC3L, PITPNB, BLMH, RDH14, NR0B2, ERP29, CD164, UBXN4, CBX3, ACADVL,
RPS27, PGC, SMC5, IQGAP2, PBK, CSK, ZNF672, PLEKHA1, GUF1, PARN, PPP1R12A, NUP85, RNF144A, PPRC1, MOCS2, S100PBP, GOT2, PRKAR1A, VKORC1, MTCH2, TAF1D, SPTLC1, CENPA, FABP1, OSBPL8,
TCTN3, GMPPA, ASAH1, CHL1, ACO1, FOXK2, UCKL1, TM9SF1, SUOX, COMMD3-BMI1, SRPRA, POP5, DHRS4, DARS1, TMEM208, RPAP1, TRIM24, NCBP2, TCAF1, FLT3, PDIA5, TSNAX, SAC3D1, MRFAP1L1, INTS6,
VCP, ZNF24, SLC25A40, ZNF512B, INPP5F, CLPB, GDI2, CXADR, MTMR4, TRIM37, RTRAF, KDELR3, KIF1B, ATP5F1A, KCNA5, NINL, RHOBTB1, CCR7, SRSF3, ZNF384, TGOLN2, HSD17B12, GPN3, SH3BP4, PON2,
EIF3I, TOMM6, ETNK1, FAM8A1, ARCN1, AFG3L2, ERBB3, PTBP1, KRT10, ATXN2, NAA80, MARCKSL1, CAAP1, MRS2, DNA2, CEP76, NUS1, SRSF7, RBM6, RANBP9, NCOA3, FBXL4, CERS6, PSMD1, YTHDF2,
SLC31A1, NOP56, DLGAP5, GK, CCDC85C, MSL1, PSME1, FBXO5, SPAG9, SERPINA10, CHEK1, PRMT5, B2M, APOC1, RMND1, EEF1E1, ARHGAP12, IMPDH2, TFDP1, NBPF10, COQ10B, CIRBP, SERPINF2, PMM2, LYRM2,
PIP4K2B, CSTF3, C4A, POTEF, GLDC, ZNF593, GMPR2, EDF1, ARL5A, ZNF84, LAMTOR3, EIF3CL, FCHSD2, ARID3A, MRPS16, PRKDC, ABCB1, NBPF19, PIK3C2A, MRPS18B, FAM53C, NQO2, PRPF40A, PSMA3, CPNE2
